Gene list: CEACAM7
Species: Homo sapiens
Database: Harmonizome dataset LINCS L1000 CMAP CRISPR Knockout Consensus Signatures
Description: carcinoembryonic antigen-related cell adhesion molecule 7.  (NCBI Entrez Gene Database, 1087)
Link: https://ncbi.nlm.nih.gov/gene/1087
Set type: gene perturbation
Association: gene-gene associations by differential expression of gene A following perturbation of gene B
Measurement: gene expression by L1000 assay

Increased expression (249):
CFD, HSPB1, PAN2, VWF, AKAP12, USP7, MGP, KYNU, DHRS2, FABP4, CD9, HSPA1A, AGR2, CSGALNACT1, MMD, MX1, AKR1C2, PIP, NUDT9, ABCC3, PDK4, MTUS1, ROBO1, GOLGA8A, AKR1C1,
TCIM, MAGEA3, UGT2B28, S100P, H1-0, HERC6, UCP2, SPRED2, BST2, ISG15, IFI44, DGKD, ALDH1A1, SH3TC1, MT1X, IRS1, GPRC5A, ABCC1, KRT18, ISG20, POU2AF1, PIEZO1, CDKN1A, APOD, C1QB,
ELK3, KANK1, MET, TMEM243, CCL19, GPX2, GPX3, STC1, LTBP2, CDK5RAP3, TBX3, BGN, SLC12A2, MAGEA12, FKBP5, CD163, ASPH, PSCA, MT2A, HSPH1, PLXNB2, TYMP, ALOX5, MYO5C, IL6ST,
SULT1A1, PILRB, ACKR1, TBC1D16, OAS3, TGM2, LEF1, IQCK, NPIPA1, TBC1D9, TBL1X, PARP12, AKR1B10, PLVAP, MICALL2, CYP1B1, MT1G, THBS4, RARRES1, CRYBG1, ALDH1A3, SYNM, EIF5B, ACSL1, GRINA,
AEBP1, TBC1D8, SEMA3F, STAP2, PKD1P1, HOXC6, PMEPA1, C1S, BIK, CHST15, IFI44L, TOP2B, ACAT2, RAD9A, MMP7, SLC7A11, METRN, STAT1, HP, PALLD, UBA7, AMDHD2, CFB, NEAT1, APOLD1,
MFSD1, RHOB, LGALS3BP, PAX5, WASHC4, NKTR, MYO6, CCL21, LIMS1, EFNA1, CLDN5, GOLGB1, SPOCK1, CTSZ, ALDH3A1, CCP110, EMP1, C7, CORO1B, CYTH1, CD81, PIR, CFH, SASH1, RABEP2,
TCIRG1, HSPG2, WBP1L, ZBTB16, MAP4K4, DOCK9, SPARCL1, CXCR4, CRISPLD2, NIT1, EEF1A2, OSR2, MT1HL1, SLC1A1, SCD, PLXND1, IFI6, SLC19A2, GLUL, RPS4Y1, FAM111A, SP100, IGFBP4, YBX3, MGLL,
FUCA1, CCL20, TPM2, TMEM135, SNX13, TMT1A, PNN, TRAF3, JPT2, TRIP12, GSTP1, COL15A1, NQO1, C2CD2, UBE2L6, SORBS1, SAA4, CES1, PRDX1, IFIT1, PER1, HIP1R, KRT13, SERPING1, GRK5,
OAS1, NASP, KIF2C, C1R, TSPYL5, DGAT1, PNISR, CD72, UBE2I, TFF1, INSR, CLCA2, ARAP1, GABRE, CYFIP1, NCK2, UPF3A, G6PD, BLNK, CNN1, KRT7, AREG, MCOLN1, ID1, EXOSC4,
NUPR1, FGFR1, SYNGR2, IGF2BP3, MT1H, SLC16A6, SC5D, IFI27, WDR19, PHF11, EIF4G1, TNFAIP3, WTAP, RANBP2, BAG3, HECA, HMOX1, TRIM28, PDIA5, PIK3IP1, DES, EPS8, IRF7, PPFIBP2

Decreased expression (249):
TIMM22, SCGB2A1, CHI3L1, DNAJA3, HOPX, WDR7, LYN, BEX1, SCGB1D2, NFATC3, EMX2, BPHL, ALOX5AP, THBS1, GLO1, S100A8, ID4, PTGER4, MAP7, KLK7, BAMBI, ADO, TDP2, IMPA2, XPO7,
MS4A12, CD177, EPHA4, MAGT1, BEX3, PADI2, H1-2, HAL, S100A9, MYCN, TMEM158, CLC, TOX, PNMA2, NPR3, SNX7, LAPTM4B, GAS1, TUBB2B, MEN1, NUDT11, GAL, PITX3, INSM1, CLCA1,
S100A7, ZG16, RNASE1, ITGA4, MMP9, SLC26A2, JCHAIN, RGS4, CA2, GGH, KRT10, PCK1, PPBP, HPGDS, TMEM14B, KRT1, FOLR1, CST7, AOC1, PCSK1, HNMT, DOK5, ATP5F1C, H2AC25, CA4,
RNF125, KRT2, STAT3, PEG3, CPA3, DAPK1, TYRP1, NDUFB6, CD69, VIM, ACOT13, SPON1, NPIPB3, CRABP1, NES, MLLT3, ARMCX1, IDO1, DPYSL3, BCL11A, ENPP1, NFE2, S100A12, NVL, GATC,
SATB2, TPM4, ATP2B4, WT1, NANOG, MMP8, FXYD3, MRPL19, PLGRKT, SLCO4C1, TUBB2A, PTPN22, SUCLG1, DCUN1D4, RCN2, SCG5, ARSL, CDSN, BPI, VEGFA, SERPINI1, MBL2, KLK5, HINT1, ZNF652,
SLC17A5, FCGBP, TRMT2B, SMYD3, ATP5MJ, LORICRIN, ARG1, PTPRO, SPART, MAP2K6, DSC1, ZIC1, RPS5, NEK7, SNAI2, BBOX1, SLC5A6, CHRNA9, RPS14P3, DNAJB9, GPM6B, MCM6, ARID4A, ALDH3A2, TFEC,
SERPINB4, ENPP4, FAM30A, CX3CR1, ADGRL2, KLHDC8A, CEACAM8, UCHL1, C11orf21, LYRM4, MICAL2, ALDH6A1, LITAF, TMBIM4, CHKB, FMO1, SPINK2, GRB7, PRDX2, SNRPD2, CAMK2B, COX7A2L, CNN3, PRKCQ, TCTA,
GSPT2, MATN2, GUSBP3, MRS2, LARS1, AKIRIN1, FGL2, MRPS10, PLAGL1, EGR2, GINS1, MRPL52, MNDA, NIBAN1, FST, AK4, COX7B, ITGAM, TIPRL, PRPS1, TXLNA, PTPRZ1, PKP2, SELL, ZNF573,
C1orf56, XIC, COX7A2, AHNAK2, LEFTY1, PCSK1N, CD84, LCE2B, DIRAS3, P3H2, CHN2, GDI2, SCN3A, ACP6, FSD1, FCN1, TPGS2, DPYD, BASP1, RPAIN, ECI2, PAPSS2, DNMT3A, TNFAIP6, TRIB2,
RPRM, EEF1E1, DNAJC12, PSIP1, H2AC6, FCER1A, CCNA1, MYLIP, UQCR11, BTNL8, CSRP3, TAGLN2, NDUFA9, RAB32, CALML3, ZNF426, CFAP20, RUBCNL, PIN1, SPIN1, STAU2, CCNB1IP1, NQO2, SLC27A2
